# benzocaine-4808

Organism: Homo sapiens
Source: Harmonizome dataset CMAP Signatures of Differentially Expressed Genes for Small Molecules
Set type: small molecule perturbation
Association: gene-small molecule associations by differential expression of gene following small molecule perturbation
Measurement: gene expression by microarray

Increased expression (98):
A1CF, AAK1, ANGPTL2, APOE, ARHGEF17, ARHGEF2, ARVCF, BAIAP3, BICDL1, BRF2, BTRC, C19orf73, C1QTNF1, CA4, CD101, CDKAL1, CFLAR, CNPPD1, CPNE7, CXCL8, DCAF15, DNAJB5, DNMT3A, DOK1, DSG3,
EFNA3, ENO3, EPHB6, EPOR, EXOC7, FRMPD1, GLP1R, GREB1, GRIN1, GYPB, HBD, HDAC7, HOXA10, HPGD, IGL, IQCE, KANK1, KCNAB2, KCNG1, KLK11, KRT6B, KRT83, LINC03124, LPAR4, LTBP4,
MED16, MMP3, MPPE1, MTAP, MVP, NIPAL2, NPY4R, NUMA1, OPRK1, OR1D2, PAICS, PALM, PIPOX, PLXDC1, POLL, POPDC3, PPEF1, PPIL2, PTH1R, RBM26, RERE, RUBCNL, SERGEF, SH3BP2, SIRT4,
SLC12A4, SLC35E1, SLC52A1, SMARCD3, SMTN, SNCG, SOS2, SUGP1, TAAR3P, TBXA2R, TIMP3, TMC6, TNFRSF4, TRPC1, TUBA3C, TUBA3D, USP22, VIPR1, VPS13D, ZIM2, ZMYND8, ZNF24, ZNF419

Decreased expression (99):
FAM169A, SPINK5, MITF, PITPNM1, PRELID3A, ZDHHC11, SCML2, USP6NL, DHX35, ARHGEF3, FBXO2, MEFV, PADI1, CEP97, RIN1, KLK5, HTR1E, GEMIN8, SIGLEC15, H3C2, SNAPC2, LARP6, DYNC2I1, SPAG4, MANBA,
TMEM121, MRNIP, SLC27A6, NHEJ1, TPK1, MAGI1, PLEKHA6, EXO5, OR7E156P, PTDSS2, USP27X, TTBK2, TGFB1I1, PROS1, HOXC8, ZC3H12A, SECISBP2, ONECUT2, B9D2, IFI6, KRT31, MRM1, ACTR8, CXADR, FGF23,
ROBO3, PACS1, PLD2, HHAT, BTF3P12, IFIT1, APOLD1, UNC93B1, LPXN, MRPS18C, GALK1, PMEL, SAYSD1, NLRX1, CYP1A1, H2BC4, ZNF324, KCTD17, WDR76, HMOX1, NPY5R, S100A2, PPIP5K1, SCYL2, H1-4,
BLNK, CDC42EP1, IL4R, CIRSR, CDK5RAP2, BTF3P11, LTBP2, TAB1, SPSB1, ZNF750, WLS, C1orf159, AFF4, HSPA1L, HOXC6, VGF, PDGFRL, IDI2-AS1, SEMA4A, FAM120C, PHC1, ZSCAN31, MICOS10P1, LYRM9
